Set: Talipexole
Species: Homo sapiens
Database: Enrichr library LINCS L1000 Chem Pert Consensus Sigs
Set type: genes differentially expressed after treatment with a drug or compound
Resource: https://maayanlab.cloud/sigcom-lincs/#/Download

Up-regulated or higher (245):
CXCL11, OAS2, CYP26B1, PGAM1, CSF2RB, CAPNS1, YWHAE, SPTBN1, NLGN4X, COL11A1, ACSL4, MMP12, USP7, LTF, IFITM1, CAV1, HMGB1, C1S, ATAD2, OLFML2B, CCN5, IGFBP5, CHRDL1, CCN2, MCOLN1,
CPM, GALNT1, CD2, ALDH1A1, DNAJA3, TARP, CILP, SLAMF7, SORL1, AKR1C3, SRC, SMPDL3A, CS, ACTC1, CDC42, CDK1, TOX3, TACC1, FGF13, SMC1A, ENPP2, PRPF19, CSRP1, MKNK1, SDC2,
IFI6, STMN1, TUBB2A, TMEM135, GLUL, GBP1, ACTN4, CDH18, YWHAH, PID1, APOL3, ALOX15B, SLC26A3, SERPINF1, FABP7, ACTA2, APOD, EIF2S3, TSPAN8, SPARCL1, F13A1, IFI27, S100P, NPC2, PLOD2,
KPNA2, TPX2, ELAVL4, TCEAL9, LEPROT, KRT81, PRMT1, CD8A, RBM3, GALNT10, STMN2, AKAP8L, BRD4, SELL, IL18, NUPR1, NPIPA1, JCHAIN, TCEAL1, CST3, TAF15, APOBEC3G, BUD23, CCL5, NEDD9,
DKK1, HNMT, ISG20, NRN1, CKB, EIF5A, PTGER3, RBP4, HPGD, SPINK1, CXCL13, THBS1, GATM, PLXNA2, FOXA2, CXCL9, PRF1, EFHD1, IGSF1, AIF1, ID4, TPD52, HSP90AA1, CCL8, TIMP3,
S100B, IFI44L, ERGIC2, CCNA2, DEPP1, DDX10, DHRS2, CD59, PEG3, GIMAP6, CRK, IDH2, LTB, SLN, TXNDC9, HUWE1, LAMA4, CDC20, SLC26A2, SORBS1, NPRL2, IDO1, GZMA, FUS, BAALC,
LRIF1, ISLR, RPIA, GLS, PRC1, PCK1, DLGAP5, P2RY14, CDC25B, TMEM14A, ACTB, POLR2I, RHOA, ASPM, ALDH2, SERHL2, MYBPC1, E2F2, STEAP1, HOXC6, STK38L, COL4A2, ISG15, RSAD2, BTG1,
C1QA, KIFAP3, PARM1, COMMD8, ACTA1, IDH3A, MSX1, CDKN2C, GZMB, DCN, PHF11, ADAMDEC1, ASCL1, ANGPT1, TCL1A, RAB4A, HSD11B2, CAPZB, NKG7, TAGLN, SELENOP, CSGALNACT1, IGLL1, PDE4DIP, IGHMBP2,
HEPH, QTRT1, CST1, CHI3L1, MFAP5, POLR1D, RRM2, KIF20A, CDH11, RNF167, DIO2, CTSH, ADH5, CTNND1, C1QTNF3, COMP, IL13RA2, ARHGAP17, CNN3, LGALS3BP, SCRG1, ELP5, GNLY, BTK, CEACAM1,
GPC3, LIN7A, SGMS1, SUB1, CRYAB, SLC15A2, TPM4, PGC, CD38, IFIT1, CELF2, IFITM2, MMP9, BUB3, GIMAP5, PTTG1, ADAMTS5, CXCL10, IARS2, GZMK

Down-regulated or lower (248):
ACAT2, ACSL1, ADAMTS3, ADO, AGTR1, AHNAK2, AHR, AKR1B1, ANOS1, ARAP3, ARHGAP29, ARMCX3, ARNT2, ASAP2, ASPN, ASS1, ATP13A3, ATP9A, BASP1, BEX3, BGN, BHMT, BICC1, BID, BMP7,
CARD10, CAST, CAVIN3, CBS, CCND3, CDCP1, CDH6, CELSR1, CELSR2, CFB, CHP1, CHST4, CLCC1, CLDN10, CMTM6, CNDP2, CRABP2, CRELD2, CTBP2, CXADR, CXCL6, CXCL8, CYB561, CYBA, CYP2A6,
DCLK1, DDX3Y, DEFB1, DEGS1, DNAJB1, DOK5, DSG3, DSP, DUSP2, EFEMP2, EFNA1, EIF1AY, ELF3, EML1, EPB41L4B, EPCAM, F12, F2RL1, FABP5, FANCE, FBXO11, FEZ1, FGFR3, FGG, FNBP1L,
FOXE1, FOXF1, FUT1, FZD10, FZD2, GADD45A, GALNT11, GALNT12, GALNT14, GDF15, GGCT, GLYAT, GNAS, GREM1, GULP1, HAT1, HBB, HES1, HIP1, HMG20B, HMOX1, HOXD1, HPN, HSPA1A, HSPA6,
ID1, IDH1, IER5, IGF2BP3, IKBKE, IL1RN, INVS, ISYNA1, ITPKB, KBTBD11, KCNJ16, KCNJ2, KCNS3, KCTD12, KDM5D, KLF11, KRT13, KRT15, KRT18, KRT19, KRT6A, LAMA5, LSM5, LXN, LY6E,
LYPD3, MAFB, MEIS1, MFAP2, MFSD12, MGLL, MN1, MRPS30, MSLN, MT1F, MT1H, MUC16, MYH10, NES, NETO2, NINL, NMRK1, NMU, NOTCH2, NOTCH2NLA, NQO2, NR4A2, NRCAM, NXN, OPHN1,
OSBPL10, OXA1L, PACSIN3, PBX3, PDE1A, PDE2A, PDE9A, PDGFA, PELI1, PERP, PHIP, PHLDA2, PITPNC1, PKP4, PLAT, PLK2, PLPP2, PMAIP1, PPL, PPP1R26, PPP1R7, PPP2R3A, PRAME, PRDX2, PRODH,
PROM1, PRSS21, PTGER4, PTHLH, PTPN13, PTPN3, PTPRK, RAB38, RAB5IF, RASIP1, RBPMS, RETREG1, RGL2, RGS1, RGS5, RIPK4, RPS4Y1, RPS6KA2, S100A11, S100A8, SCAND1, SCD5, SCG5, SCGB2A1, SDC1,
SGK1, SHB, SLC16A6, SLC1A1, SLC34A2, SLC75A1, SORBS3, SPINK2, SPINT1, SPRR3, SPRY1, SRD5A1, ST14, STC1, SUSD4, TACSTD2, TCEA2, TFF1, TFPI2, TGFA, TLE1, TMC6, TMEFF1, TMPRSS4, TMSB15A,
TNFRSF11B, TNIK, TOB1, TP63, TPBG, TRIM29, TRIOBP, USP9Y, VAT1, VCAN, VNN1, WNT5A, WWC1, WWC3, ZBTB20, ZC3H12A, ZMAT3, ZNF185, ZNF217, ZNF264, ZNF329, ZNF512B, ZNF586
